Organism: Homo sapiens
Source: BioGRID ORCS
Library: Avana (CRISPRn, knockout, Cas9)
Format: Pool, negative selection
Genes scored: 17670
Analysis: CERES
Hit criterion: Score.2 (FDR) < 0.05
Study: Meyers RM (2017), PMID 29083409

Hits (1680):
RAN, PCNA, BUB3, EEF2, PSMB3, PSMB6, POLR2L, RPL12, RPS20, RPL37, SNRPB, PSMD7, TXNL4A, TBC1D3C, PSMA6, DONSON, SS18L2, YRDC, CHAF1B, ESPL1, SARS1, CDCA8, KIF11, SMU1, RUVBL1,
RPA2, POLR2J, CDC45, LSM2, WDR43, H3C15, CDC123, CDK1, KPNB1, PSMD6, MMS22L, MED30, SNRPD1, EIF2S1, COPB1, SNRNP200, RPL23, PSMA3, ANKLE2, TRMT112, CENPW, RNPC3, SNRPF, EIF3G, PSMB4,
POLR2A, COPG1, SF3B5, RNGTT, PRPF8, FAU, GINS2, MYC, RPS13, SNRPE, CCT3, PSMD14, SF3A1, HAUS1, PDCD11, XAB2, WDR82, POLR3A, RPAIN, TBC1D3H, NCAPG, DHX37, SPC24, DNAJC17, POLR2I,
PUF60, TUBGCP2, RBM8A, POP5, NEDD1, MASTL, CDC27, ETF1, SRSF2, RPA1, FARSB, BUD31, RPL4, BRF2, EIF3A, VCP, SUPT5H, PSMA1, PRPF38B, LUC7L3, POLR2E, DDB1, SRSF7, MED11, COPS6,
RBM22, NOP56, RPS28, RRM2, EIF5, EIF4A3, PDCD2, ATP2A2, SUPT6H, TOP2A, CDC20, ANAPC11, NCBP2, RPLP0, RPS11, BUB1B, DDX49, PRPF19, MDN1, NUS1, PFDN2, RFC2, RACK1, INTS11, PAFAH1B1,
AARS1, MTBP, DTL, SNRPA1, NACA, POLE, MAK16, CDC5L, HNRNPK, PMPCB, CHMP6, UBL5, RPLP2, INTS3, RPL11, SF3B4, NIP7, DDX41, HSPE1, RPS6, TAF6, RPP21, TCP1, SFPQ, CDK7,
CRNKL1, SNRPD2, CDC7, WEE1, RPS29, PSMA7, SAP30BP, GTPBP4, BUD23, RPL9, RPL35, RPS8, PRPF31, DUT, RPL19, POLR1C, RPL36, UTP15, POLR2D, POLR3K, NSMCE3, RSL24D1, CDC16, SF1, OSGEP,
POLR2C, PSMA5, PRELID1, TSR1, TRAPPC8, SBDS, WDR75, PPP1R15B, NARS1, MED1, SNAPC3, IK, COPA, SRBD1, EIF1AD, RRM1, NUTF2, RPL10A, LRR1, RPS9, NOL6, CLNS1A, SNAPC2, CHAF1A, TINF2,
LSM7, POLE2, RPS12, RBM25, CIAO3, GSPT1, POLR3B, CNIH4, PLK1, PPP1R2, RPL14, TONSL, EIF3CL, PLA2G10, U2AF2, URB1, POLR2B, HSPA5, RPS24, ANAPC2, LSM8, SMC4, ST20-MTHFS, RPL32, INTS6,
SF3A2, CDC23, ZMAT2, CCNA2, CCT4, HSPA9, FBL, RPS16, GEMIN5, PELO, KARS1, VPS25, NOL10, UTP4, GINS1, VHL, PHF5A, RPS3, PRIM1, SEC61A1, SF3B3, TUBB, RPL27, RPL17, RPL7A,
YJU2, SNRPG, PSMB5, DHX8, BRD4, RPAP1, SON, COPB2, PSMC5, EIF4A1, SDE2, CKAP5, RMP64, NAA15, MIS18A, POLR2G, CTCF, QARS1, PWP2, RFC3, FIS1, NOC3L, SYF2, POLR2H, COPS5,
SMG1, RPP40, PPWD1, YARS1, SLU7, PELP1, CUL1, SNW1, UBE2M, ROMO1, RBM39, FOXD4, GBF1, MAT2A, SF3B1, NFS1, RPS3A, MED8, PSMC3, NUP43, SRSF3, PCF11, RPL8, KIF23, CFAP298,
EXOSC4, U2AF1, DBR1, XRCC6, MFAP1, TNPO3, POLR3H, TARS1, GTF2B, TRRAP, USP36, ZNHIT2, DAD1, MTREX, RPS25, RPS19, TRAIP, SBNO1, UTP20, PDRG1, PRPF38A, CEP192, GUK1, H3C13, DPAGT1,
NUP93, CNOT3, NUP205, INCENP, XPO1, POLD3, NIFK, SNAPC1, SNAPC5, ARIH1, BMS1, INTS4, HAUS6, RUVBL2, RACGAP1, NUDT21, BIRC5, DDX56, XRN2, HNRNPC, USP5, TIMELESS, MARS1, HINFP, RAD21,
RPL3, EIF3B, SNRNP25, PRPF6, C19orf53, NDC80, RPL18A, RPL18, TUT1, AURKB, DHX33, TAF5, CDT1, NUP133, CDK4, TMED7, NOP10, POLR3F, CPSF4, CLTC, CHMP2A, SART1, CRCP, KRI1, IMP3,
EXOSC6, RPP30, ATP6V0C, DHDDS, TLN1, NOP14, WBP11, EIF3D, RCC1, THOC1, HAUS5, PMPCA, POLR1A, BORA, KANSL3, EIF3E, CPSF1, HEATR1, ELL, PSMD4, SRP54, PAXBP1, RPS27A, RBM17, RPL27A,
RPS14, MCM7, LONP1, PSMD3, PAK1IP1, IARS2, SOD1, FBXO5, PSMA2, THAP1, DYNC1H1, INTS9, NAPA, ALDOA, RBBP8, PRC1, GTF2A1, RPL31, GRPEL1, PSMC2, GPN2, RRP12, UBE2D3, PABPN1, ARL2,
CDC37, RGPD6, GINS3, MED9, RPS18, ERH, IMP4, GPN1, ALG11, WDR18, TRIAP1, RAE1, PSMD1, GPN3, PSMC6, SMC3, ANAPC4, TAF1C, POLR2K, WDR5, NOP58, SLC39A7, ISCU, NOP2, TERF2,
ECT2, ECD, FCF1, INTS7, RPL15, UBTF, DYNLRB1, BYSL, DDX42, H2BC11, RPS2, CHCHD4, SMC2, EFTUD2, ARGLU1, WDR1, TANGO6, HNRNPM, CWC22, SMN2, ESF1, CHERP, CDC40, TBCB, RPL7,
CEP43, NVL, AURKA, RPL5, CENPK, SPC25, CACTIN, UPF1, RPS15A, RPSA, DDX27, PSMD13, ARMC7, POLR1E, PRPF3, SPOUT1, CENATAC, DDX55, NUDC, PAM16, RBM28, RCL1, NEDD8, POLR1F, SF3A3,
WARS1, CIAO2B, WNK1, KIN, EXOSC10, SNU13, DDX24, FAM86B1, NOC4L, POLA2, PHB1, RRN3, VPS41, MIS18BP1, NMT1, ACTL6A, DDX54, RPL6, PMF1, UBR5, ATP6V0B, EP400, NUF2, NAA50, DHX15,
HARS1, RPL37A, PPP2CA, TERF1, PSMG4, THOC3, ALG2, SUPV3L1, ELOB, CCT2, SMG5, MRPL21, ELP5, EIF3M, RPL13, MCM2, INTS5, FMC1-LUC7L2, RPA3, DDX10, PSMB2, MRTO4, ARCN1, COPZ1, DTYMK,
NOB1, PRELID3B, TPX2, TOPBP1, POLR2F, MED10, TRAPPC4, KIF18A, AKIRIN2, OR4F4, MYBBP1A, GINS4, MED6, CHD4, CLP1, SLC7A6OS, ANKRD20A2P, RBM19, THOC7, JAZF1, PCBP2, TAF7, PDAP1, RPS17, GNL2,
EXOSC8, RPL24, RIOK2, RRS1, KRABD5, CDC6, PSMD2, UBR4, PPIL4, MED26, EEF1A1, RPP14, NSF, SART3, NOP16, PSMA4, SF3B2, SMNDC1, SNRPC, RPL26, DDX21, SNIP1, CHEK1, MPHOSPH10, ZBTB11,
GTF3A, IARS1, WDR77, WDR55, ZPR1, SNRNP27, MED17, COPE, RPS15, ACTR8, TRAPPC3, RBMXL1, SENP6, EEF2KMT, LSM3, RIOK1, HNRNPH1, CAPZB, KRR1, UTP3, CPSF2, SAP18, CCNH, GTF2A2, PSMB1,
SSRP1, TIMM10, COPS3, KAT8, ILF2, EBNA1BP2, TTK, TPR, NUP85, DARS1, VPS28, PNPT1, NLE1, NUDT4, NOM1, DCTN6, TOMM40, GTF2E1, COX7C, AK6, LTO1, FAM25G, WDR3, PPP1R8, METTL16,
DDX47, CPSF6, CHCHD1, ATP6V1A, POTEG, INTS1, DR1, MRPL27, CIAO1, NELFB, EXOSC3, BANP, CDK2, SYS1, SSU72, FNTB, EIF3I, TICAM2, CSE1L, GRB2, HDAC3, GMPS, CTDP1, GNL3, BCLAF1,
WDR74, SRSF11, GTF2F2, COPS8, LSG1, ATP6V1F, TBCC, PPAN, SMG6, YARS2, AIRIM, SAE1, ZC3H8, SEC13, AQR, HIRA, PSMD11, USPL1, MRPL49, H2BC13, CCT8, LSM6, NDUFB6, HAMP, MARS2,
ZNF830, ILF3, CDK9, TUBGCP5, RSL1D1, RAD51, RBM48, ATP6V1G1, YKT6, ELAC2, RPN1, ELP3, MNAT1, TICRR, EIF3H, NCAPG2, TRAPPC11, IPO9, NELFA, RNF4, PFDN6, LSM4, RRP15, SETD1A, KCMF1,
GTF2E2, CARS1, WDR46, WDR12, NOL9, NXF1, SUPT16H, DNM2, UFD1, SRRM1, PPP1R10, POLR3D, AAMP, HSPD1, PGD, ARF4, MRPL33, ISY1, PTPA, UBAP1, RRP7A, ZNF407, MTOR, IFITM3, MRPS23,
UBC, DMAP1, ACTB, CRKL, NUP214, MED19, UFM1, YPEL5, CCDC86, CENPN, DCTN5, MRPL4, EIF6, POLR3E, AFG2B, UXS1, RBAK-RBAKDN, COPS4, CSNK2B, PFDN1, EIF4E, EWSR1, BRF1, SOD2, NUCLEOLIN,
TSPYL5, NMD3, TRNT1, GPS1, RABGGTA, PTPN23, SRFBP1, EPRS1, DHPS, ZNF559, ANAPC1, BOP1, CCT5, UQCRH, RPL17-C18orf32, RPL41, TMA16, CIAPIN1, HAUS8, H2BC6, TUBG1, NOTCH2NLA, TFRC, NPAT, ZMAT5,
NRDE2, VARS1, EIF2B2, POP7, TOMM22, FERMT2, COPS2, ICE1, SNRNP70, RPL23A, ABCF1, PSMC1, TOP3A, ZNF207, CWF19L2, EMC3, RNMT, HYOU1, CUL2, AHCTF1, PRPF4, MAD2L2, TIMM44, MED4, EIF2B1,
SNRPD3, AQP7, URI1, NPLOC4, CHMP5, SDHD, BRIX1, SEM1, IMPDH2, RNPS1, SRP14, RPS23, CENPT, PAF1, DNAJC9, DYNC1I2, ACTR2, NHP2, CCDC174, SNRNP35, FIP1L1, NDUFS5, CYC1, VMP1, EEF1B2,
ATP1A1, ZNG1B, HMGCS1, NUP98, PPP4R2, RTF2, CSTF1, NFYB, OR4K1, NUP88, RPAP2, PPP1R12A, HYPK, NSA2, SCAP, POLR1B, KTI12, KLC2, NOP9, EIF4G1, MEPCE, ING3, VPS13D, NCAPD3, TARDBP,
MED7, RPL38, INS, CDCA5, UBE2I, SCFD1, PRMT5, ZNG1C, PREB, PCID2, MAU2, STX5, ALG14, ZNF254, SERBP1, SEC16A, EXOSC2, TUBB8, UBA2, CEP131, MCM3AP, BARD1, GOSR2, PCBP1, MRPS16,
LYRM4, PRPF40A, PRRC2A, NOL7, DDX11, PLK4, DCLRE1B, EIF2B4, PHAX, SRRT, CDAN1, MED28, PRMT1, DDX18, NUP155, GRHL2, KANSL2, GLE1, MYBL2, KRTAP4-2, MRPL57, LINC03124, EIF1, RPS5, SIN3A,
SRP72, NUP62, BUB1, GABPA, TIMM23, KRTAP5-7, MRPS21, TSG101, TFAP2C, NCBP1, NFE2L2, NUP153, OSTC, EIF2B3, CCDC59, UPF2, ABCE1, ESS2, SEC61G, PLEKHN1, SYMPK, TUBGCP3, NRBP1, C8orf33, HLA-C,
POLQ, NFYC, IFITM2, MRPL18, MRPL53, WDR26, PPP1R11, RNF14, ATP6V1B2, GAPDH, PGS1, MRGBP, ATP5F1D, ZNF468, MINDY2, MED29, SF3B6, ANAPC5, SEH1L, SDHC, HNRNPCL1, CHORDC1, REV3L, GMNN, PRKRA,
TBL3, LENG8, MVK, MCM5, SEPHS2, SRSF1, UQCRFS1, GEMIN4, UTP18, PPARGC1B, TTC1, SGO1, RANBP2, TUBGCP4, PPP2R3C, HNRNPU, NAT10, MED22, PPP4C, MTPAP, TBCD, EXO1, DNAJC8, TMED2, LTV1,
KIF14, GGTLC2, U2SURP, XPO5, DHX16, VIRMA, CRLS1, IFT70A, RTTN, SPCS2, PFN1, RABGGTB, PPP6C, HMGCR, RTF1, GOLGA6A, SIVA1, NFRKB, ZNF763, MDM2, PC, YY1, NPIPA1, TRAPPC1, RBM14,
SURF6, KDM2A, USP17L5, RPS27, GTF2H4, NDOR1, DPH3, DPM2, ORC6, MVD, DDX19A, TAMM41, UTP25, TAF10, YBX1, SRPRA, ZNF492, FEN1, MOG, PES1, NRF1, RBM42, AFG3L2, TIMM13, RRP9,
BCAR1, SKP2, PPM1E, RBBP4, FGF10, XRCC3, WDHD1, DDX51, NUP160, EMC1, NIPBL, CMTR1, ELOA3BP, CCNB1, MRPL45, FAM32A, DDX23, POLR1H, ELP6, 729574, ELP1, GMPPB, NDUFA11, MRPL10, H2AZ1,
ATF4, DSN1, CFD, OR7A17, USF2, HSPE1-MOB4, FNTA, PI4KA, SASS6, DNAAF10, HAUS4, PPIA, DENR, ICE2, NCAPD2, ATP5MF, PIK3C3, PWP1, PLRG1, DNAJC11, YJU2B, OTOP1, SUGP1, FAM133B, LST1,
SHQ1, RRP1, EEF1G, TTC27, H2AC20, RTCB, SNAP29, NAA20, USP10, PDE4DIP, GFER, NUP54, DDX6, MOCS3, LAMTOR4, RPN2, TUBGCP6, CYP2A13, EXOSC5, MAGOH, ALG1L1P, PYROXD1, SMARCA4, CDC42, UAP1,
PPP2R1A, STON1-GTF2A1L, OR11H1, SNRNP40, ATP5F1B, NASP, C1QBP, ZWINT, DCTN3, ZNF253, SACM1L, CEP85, CTNNBL1, NUP107, RFT1, KNL1, EMC7, EIF2B5, ATP5F1C, POT1, SFSWAP, TPP2, LCE1C, EXOSC1, CEBPZ,
KLF5, PSMD12, ZFP69B, LRPPRC, OR2A1, CCNL1, KIFC2, YEATS4, KLHL11, TRAPPC5, NSMCE1, IPO7, NAE1, MZF1, CHCHD2, GRSF1, H2BC18, ADSS2, RNF168, FARSA, MYADM, MMS19, WDR25, TAF8, PHB2,
CXXC1, NUBP1, MED18, OIP5, PSMB7, PPIL1, TFIP11, CHRND, RPUSD3, CCT6A, SMARCB1, ASF1B, DIDO1, CCNK, CNOT1, KATNB1, EXOSC7, CCDC12, NPEPPS, SRSF10, USP8, WDR70, CPSF3, PPP1CA, NBPF3,
LRRC37B, CENPC, TMED8, ISCA2, ORC1, MRPL41, TTI2, NOS1AP, UBA5, SNAP23, ZNF816-ZNF321P, RPF1, SRSF6, CMPK1, RANGAP1, HSD17B12, TMEM258, TSFM, TSEN54, ZNF574, RPAP3, ISG20L2, EIF3F, UBE2L3, IRS2,
ADSL, LETM1, ABHD11, UTP11, AGAP5, STX18, RPE, STIL, TFAM, PSMG3, POLD1, CPNE7, COX17, ZFC3H1, ST20, HAPSTR1, CPAMD8, LARS1, RUMY2, HNRNPUL2, PKMYT1, PDCD5, BDP1, MRPS35, SNRPB2,
GSTT2B, PKM, EIF4B, NHLRC2, RPS21, KAT5, STX4, MRPS22, GLRX3, TTI1, LINC02875, COG3, TP53RK, YWHAZ, ACTR6, RPLP1, LRRC37A3, MST1, AFG2A, UROD, RPL36AL, RAD17, OR1E2, AGAP6, BUD13,
AHCY, USP37, SLC25A10, MRPL34, SNAPC4, THOC5, KRT8, RPS7, SLC7A5, PNO1, TBC1D3B, GGNBP2, GOLGA6B, MRPS7, PSMC4, PPIE, CR1L, PSMD8, RFC5, PYM1, URM1, MED20, DBF4, RAB6A, ANAPC13,
UBE2O, ENO1, DDX59, PGBD2, BANF1, NDE1, ABCG1, MLST8, HAUS3, DDOST, DRAP1, OR5K2, YAE1, RBM33, RPL34, DDX46, ARHGEF7, CSTF3, PNKP, SPTLC1, MRPL38, GEMIN6, ZCCHC9, GOLGA6L1, NOC2L,
PHF12, MTRNR2L8, TFDP1, TM9SF2, CYS1, TAF1D, EFL1, ALG1, MCM6, DDRGK1, PSME1, YEATS2, POLR3C, NCKAP1, H3-3A, LPA, CRIPTO, NOLC1, STXBP3, MEX3A, AAAS, ZBTB35, NDUFB4, WDR7, GTF2H1,
EPC2, COX5B, RHOQ, MCMBP, GCN1, MKNK1, THAP12, UBQLN4, CFLAR, ZNF442, GAR1, RNF214, TUBA1C, CDC73, NDUFAB1, ERCC2, NDUFAF8, EIF2S2, SETD2, MRPS27, XRCC5, KMT2D, GOLGA8K, NOL8, COX6C,
UBA52, COX11, TAF4, GALP, PSAT1, NEK2, ATP5F1E, TGS1, RPF2, DNM1, INTS10, TBCE, SUDS3, NCAPH, SRP68, GARS1, EIF5A, SARNP, CLK2, WTAP, MRPS11, EDC4, PXN, CTR9, TUBB3,
ATL2, ZNF284, MRPL14, TIMM17A, PPY, FASTKD5, USP7, HMGA1, CIT, UBA3, ZNHIT3, SPATA31A6, COA5, ATP5ME, TSSK3, ZNF317, MED21, SPDL1, ACD, RHPN1, EXOSC9, EPOP, TACC3, ZBTB17, ANKRD24,
TBCA, HS6ST1, ZNF506, MRPL32, CCND1, SRP19, PSTK, MRPS5, MCM4, ANKRD11, TRIM49C, BCL2L1, SLBP, RXRA, TARS2, WAC, NBPF15, HOXC10, SLC39A5, ARF1, MRPS6, CTPS1, PAGR1, GAS2L2, CENPH,
DHODH, CSNK1A1, STRIP1, EXOC7, CHMP4B, RBBP5, TEDC1, ARRB1, UTP23, SDC1, MRPS14, TMEM240, NDUFA8, EP300, DLG1, RAB11A, TAF1B, TNNT2, METAP2, EAF1, HSF1, PTCD3, PGAM1, CEACAM6, OR2T3,
OR7A10, RMI1, UBFD1, GRWD1, GTSE1, SKA3, ITGB7, TIPRL, MYCBP, CENPA, BCS1L, ARSA, SEC63, CYB561, ANLN, DNM1L, MRPS26, FAM120A2P, POP1, ANKRD36, NAF1, ZNF629, SGPP1, DNAJA3, SDHA,
LAMTOR2, WAPL, ACTR10, PDCD6IP, GTF2F1, MRPL43, MRPL12, C9orf78, PRAMEF5, NKAPD1, ATP5PO, SLC25A19, ADNP, DDX5, PTCD1, PEDS1-UBE2V1, CBX1, MRPL16, DLG5, SLC39A10, SRRM2, TIMCC, DHX9, TPI1, TXN,
HLA-A, ARL4D, IPO13, ETFB, TEAD3, YTHDC1, FARS2, NEMF, SLC26A8, DDX19B, FAAP20, SLC9D1, STRAP, TGIF1, RAC3, TMSB10, SSBP1, PRPF18, PSMG1, DROSHA, SRCAP, EPN3, MRPS34, POLD2, MRPL35,
NDUFB2, ZNF511, BRMS1, ARMH1, BRCA1, SPTSSA, H2AC13, EXOC2, TOE1, GPX4, THG1L, CRYGA, TIMM22, CYCS, OR2T29, BOLA2, TOMM20, MAX, VOPP1, FSAF1, MZT1, ERLEC1, PLGLB2, CRYGB, COA7,
ALG12, ITGB5, WDR54, INTS14, MARK2, FNDC10, ADRM1, TEKT2, NUP35, IPO11, MANF, PTK2, ZC3H18, CACNB3, COP1, NBEAL1, RCC1L, CDK11A, BRCA2, NAA25, VMA22, EIF4G2, RBBP6, FAF2, CEP152,
NPB, PCED1B, RNF40, RFWD3, GGPS1, GTF3C2, CCND3, COQ2, RAD9A, CHRNG, STARD7, HSD11B1L, ARGFX, ZNF687, SELENOW, CLDN19, H2AC4, STRN, ZFP57, FRG2, CNN2, HMGN2, ZNF155, TRPM7, CLSPN,
TEX10, COX15, MTRF1L, SUCO, MATN3, RAC1, RHBDF1, NUCB1, SSBP3, TCOF1, PEF1, KCNC1, DUSP22, ADAT2, KIAA1143, TOP1, ZGRF1, ZNF335, MRPL15, TNS2, POU5F1B, COQ5, COG6, KRT10, MRPL9,
OR2T33, UBE4B, UFL1, SLC9B1, COQ7, SLC25A3, OR4F16, ATP6V1E1, SARS2, CYB5R4, USP53, ZBTB45, RNF20, WDR83OS, TRAF2, ZBTB39, MRPL1, AP3S2, DPY19L2, ITGAV, ZFP90, OGFOD1, BTF3L4, GET3, H2BC14,
THEM5, TTF2, OGFR, HMGB1, TCERG1

Screen: Cell-essential genes in RMUG-S
To identify gene hits at an FDR < 0.05, ORCS estimated FDRs for the CERES Avana dataset using customized gold-standard positive and negative sets of genes. The custom positive set included genes essential in at least 90% of cell lines in both the CERES Avana dataset (PMID:29083409) and the 10 lines included in Bertomeu et al. (PMID:29038160). The custom negative set included genes essential in zero cell lines from one of the two datasets and in <=10% of the other dataset.
Cells: RMUG-S (Ovarian Cancer Cell Line)
Setup: Timecourse, 21 Days
Phenotype: cell proliferation
